CILP
Homo sapiens, Harmonizome dataset LINCS L1000 CMAP CRISPR Knockout Consensus Signatures

cartilage intermediate layer protein, nucleotide pyrophosphohydrolase. Major alterations in the composition of the cartilage extracellular matrix occur in joint disease, such as osteoarthrosis. This gene encodes the cartilage intermediate layer protein (CILP), which increases in early osteoarthrosis cartilage. The encoded protein was thought to encode a protein precursor for two different proteins; an N-terminal CILP and a C-terminal homolog of NTPPHase, however, later studies identified no nucleotide pyrophosphatase phosphodiesterase (NPP) activity. The full-length and the N-terminal domain of this protein was shown to function as an IGF-1 antagonist. An allelic variant of this gene has been associated with lumbar disc disease. [provided by RefSeq, Sep 2010] (NCBI Entrez Gene Database, 8483)

Link: https://ncbi.nlm.nih.gov/gene/8483
Set type: gene perturbation
Association: gene-gene associations by differential expression of gene A following perturbation of gene B
Measurement: gene expression by L1000 assay

Increased expression (250):
NFATC3, COG7, HSPB1, LTF, LCN2, HLA-DQA1, TUBB2A, S100A9, DSP, NCOA3, PEG10, AKR1C2, PEG3, CYP1B1, GABRP, IDH2, POSTN, APOD, BPHL, PERP, CD74, SCGB2A1, CPM, SIX2, NPIPB3,
GADD45A, ZNF91, CRABP2, NNAT, LYN, THBS2, SLPI, KYNU, ALOX5AP, SORBS2, BLNK, ZKSCAN1, S100A8, AKAP9, INAVA, MVP, PYCARD, SOWAHC, GPC1, PBX3, CD14, LITAF, ACSL1, YBX3, S100A7,
MBL2, KRT23, STEAP3, FOXC1, STC1, TPPP3, IPO13, EYA2, CD84, RCBTB2, CLDN8, AZGP1, SNAP25, CLTB, CP, PDZK1IP1, SERPINA5, CLDN3, IER5, KIF3B, UPK1B, MUC16, CA12, BPIFA1, F3,
METRN, CLEC11A, FXYD2, STXBP2, PLIN3, KLF9, CLDN10, SERPINB2, FHOD3, SSBP3, KLF6, ITIH2, TBC1D8, ZNF580, KRT16, AKR1C1, ARPC1B, RGS10, ZNF331, CNPY3, CREB3L1, MLXIP, IQGAP1, TUBB3, ZIC1,
COL9A2, EPHX1, ARID1A, C3, NOTCH3, UCP2, NDRG2, JAG1, HSD11B2, HERPUD1, EPS8L2, DEFB1, CCL20, HIP1, ADAM28, MAD1L1, ZC2HC1A, TGFA, HTRA1, MYO6, CDK14, CAPG, FPGS, DNPH1, CD8A,
TMEM45A, NDRG1, CXCL8, TNFAIP3, ENC1, THBS1, ANKRD11, BBOX1, PTGES, A2M, ASRGL1, ADCY2, ACTN4, S100A11, CRISP3, FTH1, CUEDC1, PECR, TCTA, HLA-DRB1, DIPK1A, MED22, PRSS8, DNAAF1, OSR2,
PLAUR, TACSTD2, MUC5B, MEIS2, TNNT1, GSE1, INHBA, CFAP298, SERPINF1, SLC47A1, CPSF4, AZU1, AHNAK, KDM6B, SYNE3, PROM1, LZTS3, ERBB4, PABPC4, ERBB3, SNCA, DNAJB6, ACTN1, PPFIBP2, IL10RB,
HOXC10, CBX6, MICAL1, MMP9, CSTA, LGALS1, PLK2, TRPM4, EMX2, RTN4, IL17RB, ATP6V0D1, HDAC9, IRF6, KRT14, SMURF1, TMEM132A, KCTD12, ARL4C, CTDSPL, GSDME, TUBA4B, HSPA2, BCL7A, KLK11,
TUBA4A, KATNIP, NVL, CKAP4, ABHD2, LYPD3, IFNAR1, FCGR2B, BLVRB, EFHD1, YIPF3, NELL1, BHMT2, ARHGEF28, MCOLN1, CX3CR1, SCARB1, NR1H2, HP, CD37, PHLDA2, ACTC1, DHRS3, NT5E, ANGPTL4,
KCNAB2, SYT17, CD82, CCDC86, IRF5, ATP1B2, QPRT, TNIP1, AAMDC, NCALD, CD9, ATP8B1, LRRFIP1, IKBKE, ACTG2, ITGB2, CRYBG3, PPME1, ACSM5, LMNA, PRG2, ACTA1, PLPP3, JUNB, TLR5

Decreased expression (250):
DNAJA3, ADIRF, TSPAN13, CD320, ADO, NRN1, FBXO11, NPY1R, IFI27, GCH1, JCHAIN, CXCL11, IL13RA2, SEMA6A, AQP1, GSPT2, CLU, HBB, TMEM106B, GSTM3, GJA1, ID1, TSPAN8, DPYSL3, MT1M,
GBP1, SCG5, CD69, CADM1, EIF5A, HOPX, SLC16A1, IFI6, DEFA5, EGR2, GGH, VCAM1, CKS2, XBP1, SPARC, RSAD2, CXCL10, DCPH1, RCN2, SLC35A5, VWF, CAV1, AKAP7, TFF3, KDM5A,
TNFAIP6, LGALS3BP, PIP5K1B, FBXO5, LSM5, APOLD1, TCIM, CCL8, LPAR1, SELE, MTCL1, FGFR2, GALNT7, ERLIN2, COMMD10, PLS3, UGT2B17, FOXF1, STOM, SLC30A1, ACKR3, ANOS1, DKK3, BEX3, RNASE1,
OLFM4, COL14A1, RPS26, GPA33, CDH5, NNMT, FUT8, CEACAM6, ADRA2A, MRPS30, SLC26A3, RAPGEF2, MET, PBK, COXFA4, PRDX2, PARPBP, TPD52, IL15, CDH17, CLIC5, ETNK1, PLPBP, DMBT1, CEP170,
GREM1, LUM, LY96, BST2, CYTL1, SPARCL1, GIMAP6, FGF13, LAMC1, L1TD1, CHSY1, LY6E, CDC7, PPP3CA, BTBD3, PEX3, NDUFB5, NMU, CCNB1, FABP1, GRK5, NUP58, TBL1XR1, CLDND1, BRCA1,
FXYD3, SI, ETS2, HINT1, CXCL6, KIF18A, ATF1, GPD1L, DEFA6, MCAM, SELENOW, RAPGEF5, CXCL13, CLCA1, KCNE4, MEP1A, REG1A, IFIT5, ELF1, PSMA6, KIF23, PRSS3, PPA2, FABP4, DMAC2L,
ARNT2, LMO3, NRBF2, LRP4, CD93, AMD1, GNG11, REG1B, RDH14, ICAM2, ANXA3, UQCR11, LMO2, TFEC, RPS5, SLC25A15, REG3A, RAD51AP1, RBM7, WASF1, FAM13A, ARPP19, ZSCAN16, PDCD2, PCYOX1L,
H2AC6, PPP2R3C, SACS, CASP2, TMEM59, MED28, SAR1B, CSTF2T, HOXB7, MRPL42, FGFR1, UBE2D3, CNIH1, TMSB15A, PAQR3, MTUS1, COX7B, XPO7, AADAC, LYRM1, P2RY14, HCCS, NTRK2, NSL1, TMX1,
SORD, CD40, SPINK4, ADH5, MFAP4, CHMP2B, CPA3, MEOX2, RXYLT1, TKTL1, PJA1, OAS3, QKI, FSTL1, HERC5, TIPIN, TYRP1, COX7C, KCNJ2, ACTR6, RLIG1, KRCC1, GOLGA7, TRIM5, KRT13,
EIF2S3, CAVIN2, ZNHIT3, EIF4E, CST3, FAM13B, UBE2E1, PRDX4, ADI1, RAD23B, TRIM22, SLC39A14, EAPP, NDC80, PSMA3, FKBP1B, GTF2H2B, CHMP5, CXCL9, HSD17B2, UNG, INTS6, AREG, TBX3, SERPINI1
